# PURB

Organism: Homo sapiens
Source: CM4AI KOLF21J CRISPRi Gene Perturbation Atlas, Harmonizome

Up-regulated genes (259):
AADACL4, ACHE, ADAM12, ADORA3, ADRA1B, ALOXE3, AMZ1, ANKRD50, ANXA1, AOC1, AOC3, AP4S1, AP5Z1, APOC2, ASB12, B4GALNT2, BAAT, BEND2, BHLHE40, C17orf114, C1QTNF9B, C2orf66, C6orf15, C7, C9,
CA1, CANX, CAPN12, CARNS1, CASP2, CASP4, CCDC83, CCR4, CEACAM20, CELSR2, CEND1, CEP97, CERS5, CES4A, CFAP161, CFAP99, CHRFAM7A, CIMIP3, CLEC4A, CLIC3, CMTM2, CNOT1, COX4I2, CPHXL2, CRYBA1,
CTDSP1, CYP2W1, DCAF12L2, DCAF4L1, DCX, DENND5A, DGAT2L6, DHH, DHX30, DHX57, DPYSL5, DRC7, DRD2, EFCC1, EFNA5, ENPP6, ENTR1, EPC2, EZHIP, F2RL3, FABP12, FAM153A, FATE1, FBXO39, FCGR2B,
FEM1A, FGF9, FLI1, FMO2, GATA4, GCM2, GCSAML, GGT5, GNAT1, GNRHR, GOLGA6B, GPR52, GPR85, GPRC5A, GRAP, GRB14, GRIFIN, GYPB, GZMA, H2BC1, HAMP, HLA-DQA1, HORMAD1, HSPB9, HUS1B,
IL12A, IL17C, IL31RA, IL6, INSM1, INSYN1, ITPKA, IYD, IZUMO4, JAKMIP1, JDP2, KCNE1, KCNJ9, KCNK4, KCNV1, KHDC3L, KLK11, KLK13, KNG1, KRT3, KRT80, KYNU, LECT2, LEMD3, LHX5,
LILRA2, LKAAEAR1, LMX1A, LRRC15, LRRC24, LST1, LY6H, LYVE1, MAEL, MAGEB3, MAJIN, MARCHF1, MASP1, MBOAT4, MDH1, MIB1, MILR1, MMP12, MORN5, MPIG6B, MPL, MT1M, MTFMT, MUCL1, NBPF12,
NCKAP1L, NCOA5, NELFB, NKPD1, NME8, NPAS4, NPIPB9, NPNT, NPR3, NPY1R, NTSR1, NTSR2, NYX, OASL, OPRM1, OR10A2, OR5H1, OSGIN1, P2RX2, PARP16, PCDHA3, PCDHB10, PCDHGA2, PCDHGA9, PIK3CB,
PLEKHG7, PMIS2, PPY, PRG4, PRSS36, PRXL2A, PSMB7, PTCRA, PTH, RBBP8, REN, RGS11, RGS16, RILPL1, RNF223, RNF224, RNF32, RTP1, RUMY3, SAMD9, SBDS, SCARA5, SCRT1, SEPTIN12, SF3A1,
SGIP1, SH2D6, SIGLECL1, SLC16A1, SLC16A8, SLC22A8, SLC2A7, SLC34A1, SLC39A12, SLC46A3, SLC7A10, SMAD5, SMKR1, SMPD3, SOAT2, SPAAR, SPACA3, SPATA31G1, SPEGNB, SPEM1, SQOR, SRGN, SULT1A4, SULT2A1, SYNE3,
TAPBPL, TAS2R1, TERB2, TGM3, THBD, TIGD1, TIGD5, TM4SF20, TMEM235, TMEM86A, TMEM86B, TNFRSF13B, TNFSF15, TPPP2, TPR, TPSD1, TPSG1, TRAM1L1, TRIM25, TYMP, TYR, VSTM2L, WDR31, WNT8B, YAP1,
YY1AP1, ZAR1L, ZC4H2, ZNF174, ZNF527, ZNF541, ZNF626, ZNF850, ZSCAN21
